# BRD-K16940042_-666_VCAP_6.0_h_10.0_um

Organism: Homo sapiens
Source: Harmonizome dataset LINCS L1000 CMAP Signatures of Differentially Expressed Genes for Small Molecules
Set type: small molecule perturbation
Association: gene-small molecule associations by differential expression of gene following small molecule perturbation
Measurement: gene expression by L1000 assay

Increased expression (12):
1060P11.3, COL11A1, H2BC4, THBS1, LAMP1, DDX17, BLNK, PTGDS, SH3BGRL, TGFBI, GCLC, ACTR2

Decreased expression (16):
- APP (amyloid beta precursor protein)
- AQP3 (aquaporin 3 (Gill blood group))
- CBR3 (carbonyl reductase 3)
- CRYBG1 (crystallin beta-gamma domain containing 1)
- CX3CL1 (C-X3-C motif chemokine ligand 1)
- CXCL14 (C-X-C motif chemokine ligand 14)
- EXOSC4 (exosome component 4)
- GPER1 (G protein-coupled estrogen receptor 1)
- JADE2 (jade family PHD finger 2)
- PDZD2 (PDZ domain containing 2)
- PLPP3 (phospholipid phosphatase 3)
- SLC39A14 (solute carrier family 39 member 14)
- SLC47A1 (solute carrier family 47 member 1)
- SPDEF (SAM pointed domain containing ETS transcription factor)
- TLK2 (tousled like kinase 2)
- TNFAIP6 (TNF alpha induced protein 6)
